CPC014 A549 24H-BRD-K39944607-10.0
Homo sapiens, Enrichr library LINCS L1000 Chem Pert

Set type: genes differentially expressed after treatment with a drug or compound
Resource: https://clue.io/

Up-regulated or higher (84):
ABCE1 ADAMTS8 ADAT1 ADCY9 AKAP6 AKR1C3 ALDH1B1 ANKLE2 APBA1 APOE ARIH1 BMP10 BMP7 C1orf35 CA3 CAP1 CCL17 CD40 CHRNA3 CLDN15 CNKSR1 COL16A1 CORO1A CPN2 CREBBP
CTBP2 CYP51A1 DCAF11 DMWD DNM1L DOCK10 EHD2 EIF3A EPOR EPRS1 EPS15 ETV2 FERMT2 FFAR2 FOXC2 GLI2 GULP1 HAX1 HUNK HUS1 ID4 IFNGR1 IFT74 ITCH ITIH4
ITPR1 KIF17 KLRC3 LEPR LGI1 LOXL1 MOCS2 NOL3 NOSIP NPAS2 NPHP4 NPTN NRTN NSUN6 OLFML2B PAX8 PIGF PKP3 PPFIBP2 PPIA PSMD10 PUF60 RASGRF1 SLC14A2 SLC5A6
SPACA9 SPRED2 TBX10 TCF12 TCP11L1 TIPARP WFDC8 YME1L1 ZNF586

Down-regulated or lower (90):
- ACTB (actin beta)
- ALAD (aminolevulinate dehydratase)
- ALOX12 (arachidonate 12-lipoxygenase, 12S type)
- AMACR (alpha-methylacyl-CoA racemase)
- AMIGO2 (adhesion molecule with Ig like domain 2)
- ANKRD2 (ankyrin repeat domain 2)
- ANKRD36BP2 (ankyrin repeat domain 36B pseudogene 2)
- APMAP (adipocyte plasma membrane associated protein)
- APOO (apolipoprotein O)
- AQP1 (aquaporin 1 (Colton blood group))
- ARHGAP25 (Rho GTPase activating protein 25)
- ARMC8 (armadillo repeat containing 8)
- ARRB2 (arrestin beta 2)
- ASB1 (ankyrin repeat and SOCS box containing 1)
- ATG12 (autophagy related 12)
- ATP2C1 (ATPase secretory pathway Ca2+ transporting 1)
- ATP6V1D (ATPase H+ transporting V1 subunit D)
- ATXN7L1 (ataxin 7 like 1)
- BCAT1 (branched chain amino acid transaminase 1)
- BHLHE40 (basic helix-loop-helix family member e40)
- BTC (betacellulin)
- CALM1 (calmodulin 1)
- CALR (calreticulin)
- CCL19 (C-C motif chemokine ligand 19)
- CCL7 (C-C motif chemokine ligand 7)
- CCNC (cyclin C)
- CD7 (CD7 molecule)
- CD86 (CD86 molecule)
- CDC14B (cell division cycle 14B)
- CDC16 (cell division cycle 16)
- CDC25B (cell division cycle 25B)
- CDC42BPA (CDC42 binding protein kinase alpha)
- CDH18 (cadherin 18)
- CDK2 (cyclin dependent kinase 2)
- CHI3L1 (chitinase 3 like 1)
- CHIC2 (cysteine rich hydrophobic domain 2)
- CIAO3 (cytosolic iron-sulfur assembly component 3)
- CLDN7 (claudin 7)
- CYP2D6 (cytochrome P450 family 2 subfamily D member 6 (gene/pseudogene))
- CYTL1 (cytokine like 1)
- DAXX (death domain associated protein)
- DNAJC9 (DnaJ heat shock protein family (Hsp40) member C9)
- DNTTIP2 (deoxynucleotidyltransferase terminal interacting protein 2)
- DPP3 (dipeptidyl peptidase 3)
- DUSP3 (dual specificity phosphatase 3)
- EED (embryonic ectoderm development)
- EHD1 (EH domain containing 1)
- EIF4B (eukaryotic translation initiation factor 4B)
- ESS2 (ess-2 spliceosome associated protein)
- FIRRM (FIGNL1 interacting regulator of recombination and mitosis)
- FOLH1 (folate hydrolase 1)
- FOSL1 (FOS like 1, AP-1 transcription factor subunit)
- FOXK2 (forkhead box K2)
- FPR1 (formyl peptide receptor 1)
- GFI1B (growth factor independent 1B transcriptional repressor)
- GM2A (ganglioside GM2 activator)
- GMIP (GEM interacting protein)
- GNAS (GNAS complex locus)
- GNPDA1 (glucosamine-6-phosphate deaminase 1)
- GTF2E2 (general transcription factor IIE subunit 2)
- GUCY1A2 (guanylate cyclase 1 soluble subunit alpha 2)
- H2AC8 (H2A clustered histone 8)
- HACD3 (3-hydroxyacyl-CoA dehydratase 3)
- HCG4 (HLA complex group 4)
- HEY1 (hes related family bHLH transcription factor with YRPW motif 1)
- HLA-DQB1 (major histocompatibility complex, class II, DQ beta 1)
- HOXA5 (homeobox A5)
- HROB (homologous recombination factor with OB-fold)
- IFNA2 (interferon alpha 2)
- JMJD6 (jumonji domain containing 6, arginine demethylase and lysine hydroxylase)
- KIAA0753 (KIAA0753)
- KIFBP (kinesin family binding protein)
- LAGE3 (L antigen family member 3)
- LST1 (leukocyte specific transcript 1)
- MAGEB2 (MAGE family member B2)
- NFKB2 (nuclear factor kappa B subunit 2)
- NGRN (neugrin, neurite outgrowth associated)
- OXCT1 (3-oxoacid CoA-transferase 1)
- PARP2 (poly(ADP-ribose) polymerase 2)
- PGRMC1 (progesterone receptor membrane component 1)
- PPP1R26 (protein phosphatase 1 regulatory subunit 26)
- PTPRC (protein tyrosine phosphatase receptor type C)
- RETREG2 (reticulophagy regulator family member 2)
- SH3BP5 (SH3 domain binding protein 5)
- SKP1 (S-phase kinase associated protein 1)
- STAT5B (signal transducer and activator of transcription 5B)
- STX1A (syntaxin 1A)
- TFDP1 (transcription factor Dp-1)
- TGFBR2 (transforming growth factor beta receptor 2)
- TPI1 (triosephosphate isomerase 1)
